Salicylic acid_BT-474
Homo sapiens, Harmonizome dataset Tahoe Therapeutics Tahoe 100M Perturbation Atlas

Salicylic acid perturbation in BT-474 cell line (Tahoe Therapeutics)

Set type: drug perturbation
Association: gene-drug perturbation associations by differential expression of gene following drug perturbation
Measurement: gene expression by RNA-seq

Increased expression (100):
CEP250 NCOA3 INTS6 FBXL20 LUC7L3 AGAP1 GRB10 PPP6R3 TRIO DTNA LPP CLTC VEGFA HNRNPA2B1 SMG1 PARP14 CCNY MYH9 CDK12 GBE1 UBR5 HNRNPC LIMCH1 LARGE1 ARIH1
FAM168A VCP SPTAN1 FAM219A HSPA8 ADARB1 SRCIN1 ITCH NDRG1 SMYD3 ZSWIM6 MSI2 LASP1 PTK2 YAP1 PRRC2B SBF2 VMP1 CBFA2T2 ANKRD11 CTNNA1 TPD52 SAMD12 SP100 TBC1D8
EIF4A2 RCOR1 STAT1 KRT86 PDLIM5 PRELID2 CNOT1 DYNC1H1 PIP4K2B KMT2C SLC22A23 UNC13B VAPB KDM2A HELZ ZHX2 PACSIN2 MCL1 HIVEP2 AFF1 USO1 UBE2E2 NEBL DENND1A ZMYND8
BBX PLEC ITGA3 TBL1XR1 MED13 EZH2 TRPC4AP CDK13 HOOK2 RAD51B YEATS2 EIF2AK2 USP32 TMTC2 PTPRK RTN3 TUFT1 PLSCR2 ABL1 DENND5A DSCAM LARP4B HUWE1 KDM3A SEMA4A

Decreased expression (100):
- RPL23 (ribosomal protein L23)
- RPL19 (ribosomal protein L19)
- PTMA (prothymosin alpha)
- YWHAB (tyrosine 3-monooxygenase/tryptophan 5-monooxygenase activation protein beta)
- GAPDH (glyceraldehyde-3-phosphate dehydrogenase)
- TMSB10 (thymosin beta 10)
- FTH1 (ferritin heavy chain 1)
- ASPH (aspartate beta-hydroxylase)
- MT2A (metallothionein 2A)
- HSP90AA1 (heat shock protein 90 alpha family class A member 1)
- RPL35A (ribosomal protein L35a)
- CALM1 (calmodulin 1)
- RARRES1 (retinoic acid receptor responder 1)
- TPT1 (tumor protein, translationally-controlled 1)
- RPL12 (ribosomal protein L12)
- PABPC1 (poly(A) binding protein cytoplasmic 1)
- S100A9 (S100 calcium binding protein A9)
- S100A8 (S100 calcium binding protein A8)
- HMGCS1 (3-hydroxy-3-methylglutaryl-CoA synthase 1)
- RPS3 (ribosomal protein S3)
- SLC38A1 (solute carrier family 38 member 1)
- RPS19 (ribosomal protein S19)
- RNF19A (ring finger protein 19A, RBR E3 ubiquitin protein ligase)
- ITGA2 (integrin subunit alpha 2)
- NTN4 (netrin 4)
- CCNI (cyclin I)
- OSMR (oncostatin M receptor)
- MYL12B (myosin light chain 12B)
- MDM2 (MDM2 proto-oncogene)
- RPS8 (ribosomal protein S8)
- RPS24 (ribosomal protein S24)
- SCD (stearoyl-CoA desaturase)
- RPS6 (ribosomal protein S6)
- ZFP36L1 (ZFP36 like 1 zinc finger CCCH-type)
- B2M (beta-2-microglobulin)
- NUCKS1 (nuclear casein kinase and cyclin dependent kinase substrate 1)
- RPLP0 (ribosomal protein lateral stalk subunit P0)
- S100A14 (S100 calcium binding protein A14)
- RPLP1 (ribosomal protein lateral stalk subunit P1)
- RPL34 (ribosomal protein L34)
- CATSPERB (catsper channel auxiliary subunit beta)
- KLF6 (KLF transcription factor 6)
- UQCRB (ubiquinol-cytochrome c reductase binding protein)
- CCND1 (cyclin D1)
- RPL8 (ribosomal protein L8)
- TRPS1 (transcriptional repressor GATA binding 1)
- FTL (ferritin light chain)
- MYL12A (myosin light chain 12A)
- RPL35 (ribosomal protein L35)
- RPS6KA3 (ribosomal protein S6 kinase A3)
- HSPA5 (heat shock protein family A (Hsp70) member 5)
- CDH15 (cadherin 15)
- RPS12 (ribosomal protein S12)
- AREG (amphiregulin)
- EGR1 (early growth response 1)
- RPL26 (ribosomal protein L26)
- GATA3 (GATA binding protein 3)
- MARCKS (myristoylated alanine rich protein kinase C substrate)
- RPS14 (ribosomal protein S14)
- MUC6 (mucin 6, oligomeric mucus/gel-forming (gene/pseudogene))
- PHLDB2 (pleckstrin homology like domain family B member 2)
- TMC5 (transmembrane channel like 5)
- CD55 (CD55 molecule (Cromer blood group))
- RPS27 (ribosomal protein S27)
- S100A6 (S100 calcium binding protein A6)
- SERPINB4 (serpin family B member 4)
- MIEN1 (migration and invasion enhancer 1)
- IFI6 (interferon alpha inducible protein 6)
- CHCHD2 (coiled-coil-helix-coiled-coil-helix domain containing 2)
- RPL9 (ribosomal protein L9)
- DYNLRB1 (dynein light chain roadblock-type 1)
- SMIM14 (small integral membrane protein 14)
- HIF1A (hypoxia inducible factor 1 subunit alpha)
- NCOA7 (nuclear receptor coactivator 7)
- PFDN4 (prefoldin subunit 4)
- PSMD3 (proteasome 26S subunit, non-ATPase 3)
- RPL31 (ribosomal protein L31)
- VIM (vimentin)
- CALM2 (calmodulin 2)
- RPL32 (ribosomal protein L32)
- RPL37 (ribosomal protein L37)
- TAX1BP1 (Tax1 binding protein 1)
- RACK1 (receptor for activated C kinase 1)
- RPS29 (ribosomal protein S29)
- RPL30 (ribosomal protein L30)
- NIPSNAP2 (nipsnap homolog 2)
- S100P (S100 calcium binding protein P)
- PIK3R3 (phosphoinositide-3-kinase regulatory subunit 3)
- RPL36 (ribosomal protein L36)
- ARID5B (AT-rich interaction domain 5B)
- GRB7 (growth factor receptor bound protein 7)
- RIMS2 (regulating synaptic membrane exocytosis 2)
- SEMA3C (semaphorin 3C)
- HMGB1 (high mobility group box 1)
- COXFA4 (cytochrome c oxidase associated subunit FA4)
- ALCAM (activated leukocyte cell adhesion molecule)
- ATP1B1 (ATPase Na+/K+ transporting subunit beta 1)
- SPTSSA (serine palmitoyltransferase small subunit A)
- ABCC3 (ATP binding cassette subfamily C member 3)
- DSTN (destrin, actin depolymerizing factor)
